Set: CRCGN015_MCF10A_48H:B24
Species: Homo sapiens
Database: Harmonizome dataset Carcinogenome Chemical Perturbation Carcinogenicity Signatures
Description: 5-(4-{2-[methyl(2-pyridinyl)amino]ethoxy}benzyl)-1,3-thiazolidine-2,4-dione 11.65 um perturbation at 48 h in MCF10A (Carcinogenome)
Set type: small molecule perturbation
Association: gene-small molecule perturbation associations by differential expression of gene following small molecule perturbation
Measurement: gene expression by L1000 assay

Increased expression (6):
- FBXL12 (F-box and leucine rich repeat protein 12)
- DNAJB2 (DnaJ heat shock protein family (Hsp40) member B2)
- MCOLN1 (mucolipin TRP cation channel 1)
- KLHL21 (kelch like family member 21)
- GRWD1 (glutamate rich WD repeat containing 1)
- PNPLA6 (patatin like domain 6, lysophospholipase)

Decreased expression (16):
ANXA3, ISOC1, CASP7, YARS2, MSMO1, PSMD10, ENOPH1, DNM1L, MT2A, EXOC2, COPS4, MACF1, THRAP3, PTPRZ1, RNF103-CHMP3, EIPR1
